Gene set: CPC008 VCAP 6H-vu0415555-1-10.0
Species: Homo sapiens
Database: Enrichr library LINCS L1000 Chem Pert
Set type: genes differentially expressed after treatment with a drug or compound
Resource: https://clue.io/

Up-regulated or higher (14):
ADM, ALDH4A1, APOC4, ART3, BCKDHB, BNIP3L, DHX38, DHX9, DOCK9, FYN, MPC2, NQO2, RELB, SKIC2

Down-regulated or lower (18):
- MELK (maternal embryonic leucine zipper kinase)
- DDX28 (DEAD-box helicase 28)
- DICER1 (dicer 1, ribonuclease III)
- NOTCH1 (notch receptor 1)
- ASB8 (ankyrin repeat and SOCS box containing 8)
- DNAH17 (dynein axonemal heavy chain 17)
- NCAPD3 (non-SMC condensin II complex subunit D3)
- CDK16 (cyclin dependent kinase 16)
- DOCK6 (dedicator of cytokinesis 6)
- NR0B1 (nuclear receptor subfamily 0 group B member 1)
- CLIP1 (CAP-Gly domain containing linker protein 1)
- OGDH (oxoglutarate dehydrogenase)
- BATF (basic leucine zipper ATF-like transcription factor)
- NR0B2 (nuclear receptor subfamily 0 group B member 2)
- RPAIN (RPA interacting protein)
- DAXX (death domain associated protein)
- FN1 (fibronectin 1)
- NTRK2 (neurotrophic receptor tyrosine kinase 2)
